Gene list: ML264_HepG2/C3A
Species: Homo sapiens
Database: Harmonizome dataset Tahoe Therapeutics Tahoe 100M Perturbation Atlas
Description: ML264 perturbation in HepG2/C3A cell line (Tahoe Therapeutics)
Set type: drug perturbation
Association: gene-drug perturbation associations by differential expression of gene following drug perturbation
Measurement: gene expression by RNA-seq

Increased expression (100):
AKAP12, SVIL, HSP90B1, FAM107B, HSP90AB1, TPT1, IGFBP1, ENO1, HIVEP2, ITGA2, HSPA5, MT2A, SPTBN1, GBE1, EEF2, EEF1A1, ASPH, PDLIM5, PLOD2, ABTB2, CANX, MACF1, AHSG, PABPC1, DSPP,
AGAP1, ERO1A, RPS8, APLP2, GRB10, GAPDH, EXT1, SAMD4A, CCL20, HNRNPA2B1, SYNE1, MCL1, INTS6, CRIM1, RPS12, MBNL2, DTNA, ARIH1, ERN1, ATXN1, P4HA1, RPL7, RPS27A, PPP1R15A, RPL37A,
PAWR, FOXP1, KYNU, RPL5, MYO1E, GMDS, GCLC, TF, CRY1, LDHA, PITPNC1, MYH9, ITGA6, ANKRD1, DDIT4, AHNAK, DHRS2, DCBLD2, GFPT1, NR3C1, NPM1, SIPA1L1, HOOK2, JAK1, DNAJA1,
CLIC4, GOLGB1, FLNB, DNAJC3, TLE4, NDRG1, SLC41A2, STC2, ITGB1, HSPA8, TBC1D22A, ACTG1, OSBPL8, FAM13A, TNS1, SOD2, ZEB1, CD55, HM13, LMO7, FOSB, GOLGA4, EIF4A2, AKAP13, HSPA1A

Decreased expression (100):
- APOB (apolipoprotein B)
- SERPINE1 (serpin family E member 1)
- SERPINA3 (serpin family A member 3)
- SERPINA1 (serpin family A member 1)
- IGF2 (insulin like growth factor 2)
- C3 (complement C3)
- LRMDA (leucine rich melanocyte differentiation associated)
- FNDC3B (fibronectin type III domain containing 3B)
- ACSL4 (acyl-CoA synthetase long chain family member 4)
- EML4 (EMAP like 4)
- RALGAPA2 (Ral GTPase activating protein catalytic subunit alpha 2)
- VPS54 (VPS54 subunit of GARP complex)
- GPC6 (glypican 6)
- MAML2 (mastermind like transcriptional coactivator 2)
- NPAS2 (neuronal PAS domain protein 2)
- MAP4K4 (mitogen-activated protein kinase kinase kinase kinase 4)
- GPAM (glycerol-3-phosphate acyltransferase, mitochondrial)
- NKD1 (NKD inhibitor of Wnt signaling pathway 1)
- EHBP1 (EH domain binding protein 1)
- MBNL3 (muscleblind like splicing regulator 3)
- ELL2 (elongation factor for RNA polymerase II 2)
- ITPR2 (inositol 1,4,5-trisphosphate receptor type 2)
- LRRTM4 (leucine rich repeat transmembrane neuronal 4)
- SLC6A14 (solute carrier family 6 member 14)
- ABCA1 (ATP binding cassette subfamily A member 1)
- UBE2D2 (ubiquitin conjugating enzyme E2 D2)
- MAN1A1 (mannosidase alpha class 1A member 1)
- SLC38A2 (solute carrier family 38 member 2)
- ZMYND8 (zinc finger MYND-type containing 8)
- OSMR (oncostatin M receptor)
- TRIM26 (tripartite motif containing 26)
- SOX5 (SRY-box transcription factor 5)
- EGR1 (early growth response 1)
- PTPRM (protein tyrosine phosphatase receptor type M)
- CAMK2N1 (calcium/calmodulin dependent protein kinase II inhibitor 1)
- MALT1 (MALT1 paracaspase)
- PDGFB (platelet derived growth factor subunit B)
- TMEM123 (transmembrane protein 123)
- RBM25 (RNA binding motif protein 25)
- GPC3 (glypican 3)
- ROBO1 (roundabout guidance receptor 1)
- ROCK2 (Rho associated coiled-coil containing protein kinase 2)
- HLF (HLF transcription factor, PAR bZIP family member)
- PTPN12 (protein tyrosine phosphatase non-receptor type 12)
- MTUS1 (microtubule associated scaffold protein 1)
- CRLS1 (cardiolipin synthase 1)
- DNAH17 (dynein axonemal heavy chain 17)
- BMPR2 (bone morphogenetic protein receptor type 2)
- ITIH2 (inter-alpha-trypsin inhibitor heavy chain 2)
- MDM2 (MDM2 proto-oncogene)
- LYZ (lysozyme)
- SNTB1 (syntrophin beta 1)
- PTCHD4 (patched domain containing 4)
- MRTFA (myocardin related transcription factor A)
- PTBP3 (polypyrimidine tract binding protein 3)
- APOA2 (apolipoprotein A2)
- PERP (p53 apoptosis effector related to PMP22)
- PHYHIPL (phytanoyl-CoA 2-hydroxylase interacting protein like)
- CP (ceruloplasmin)
- RERE (arginine-glutamic acid dipeptide repeats)
- ACSS3 (acyl-CoA synthetase short chain family member 3)
- RRBP1 (ribosome binding protein 1)
- PATJ (PATJ crumbs cell polarity complex component)
- CFB (complement factor B)
- RBM39 (RNA binding motif protein 39)
- FAM135A (family with sequence similarity 135 member A)
- SESTD1 (SEC14 and spectrin domain containing 1)
- PLCB1 (phospholipase C beta 1)
- TMEM51 (transmembrane protein 51)
- PEG10 (paternally expressed 10)
- ITGA1 (integrin subunit alpha 1)
- FARP1 (FERM, ARH/RhoGEF and pleckstrin domain protein 1)
- TFPI (tissue factor pathway inhibitor)
- ARHGEF18 (Rho/Rac guanine nucleotide exchange factor 18)
- NCOA7 (nuclear receptor coactivator 7)
- RAPGEF5 (Rap guanine nucleotide exchange factor 5)
- GNAQ (G protein subunit alpha q)
- B4GALT5 (beta-1,4-galactosyltransferase 5)
- GDF15 (growth differentiation factor 15)
- ZFHX3 (zinc finger homeobox 3)
- DNAAF9 (dynein axonemal assembly factor 9)
- PHF21A (PHD finger protein 21A)
- MAPK14 (mitogen-activated protein kinase 14)
- TTC28 (tetratricopeptide repeat domain 28)
- SCN9A (sodium voltage-gated channel alpha subunit 9)
- H1-0 (H1.0 linker histone)
- ARID2 (AT-rich interaction domain 2)
- CHD6 (chromodomain helicase DNA binding protein 6)
- ABCA5 (ATP binding cassette subfamily A member 5)
- MAGI3 (membrane associated guanylate kinase, WW and PDZ domain containing 3)
- APOE (apolipoprotein E)
- PPP1R9A (protein phosphatase 1 regulatory subunit 9A)
- SOS1 (SOS Ras/Rac guanine nucleotide exchange factor 1)
- LMCD1 (LIM and cysteine rich domains 1)
- PPP2R5E (protein phosphatase 2 regulatory subunit B'epsilon)
- ARID4B (AT-rich interaction domain 4B)
- CALD1 (caldesmon 1)
- MALRD1 (MAM and LDL receptor class A domain containing 1)
- ITFG1 (integrin alpha FG-GAP repeat containing 1)
- DOK6 (docking protein 6)
